# BRD-K92158425_N-((5-chloro-1H-benzo[d]imidazol-2-yl)methyl)-2-morpholino-9-(thiophen-3-yl)-9H-purin-6-amine_HEPG2_6.0_h_10.0_um

Organism: Homo sapiens
Source: Harmonizome dataset LINCS L1000 CMAP Signatures of Differentially Expressed Genes for Small Molecules
Set type: small molecule perturbation
Association: gene-small molecule associations by differential expression of gene following small molecule perturbation
Measurement: gene expression by L1000 assay

Increased expression (69):
- IFITM2 (interferon induced transmembrane protein 2)
- MYOF (myoferlin)
- IER3 (immediate early response 3)
- EIF5A (eukaryotic translation initiation factor 5A)
- BLNK (B cell linker)
- IGFBP5 (insulin like growth factor binding protein 5)
- GADD45B (growth arrest and DNA damage inducible beta)
- 1060P11.3
- TCIRG1 (T cell immune regulator 1, ATPase H+ transporting V0 subunit a3)
- NUAK1 (NUAK family kinase 1)
- CRIP2 (cysteine rich protein 2)
- S100A14 (S100 calcium binding protein A14)
- AQP1 (aquaporin 1 (Colton blood group))
- KRT19 (keratin 19)
- ENO1 (enolase 1)
- RGCC (regulator of cell cycle)
- EMP1 (epithelial membrane protein 1)
- COL11A1 (collagen type XI alpha 1 chain)
- SSR3 (signal sequence receptor subunit 3)
- ASNS (asparagine synthetase (glutamine-hydrolyzing))
- NEBL (nebulette)
- EFHD1 (EF-hand domain family member D1)
- GRN (granulin precursor)
- DKK3 (dickkopf Wnt signaling pathway inhibitor 3)
- P4HA1 (prolyl 4-hydroxylase subunit alpha 1)
- PCK1 (phosphoenolpyruvate carboxykinase 1)
- GPM6A (glycoprotein M6A)
- CRABP2 (cellular retinoic acid binding protein 2)
- CFB (complement factor B)
- COL5A2 (collagen type V alpha 2 chain)
- CXCL2 (C-X-C motif chemokine ligand 2)
- CADM1 (cell adhesion molecule 1)
- IFITM1 (interferon induced transmembrane protein 1)
- RUBCNL (rubicon like autophagy enhancer)
- PLPBP (pyridoxal phosphate binding protein)
- SERPINA3 (serpin family A member 3)
- AEBP1 (AE binding protein 1)
- CASP2 (caspase 2)
- EFEMP1 (EGF-like fibulin extracellular matrix protein 1)
- IFITM3 (interferon induced transmembrane protein 3)
- CAV1 (caveolin 1)
- CD36 (CD36 molecule (CD36 blood group))
- AP2B1 (adaptor related protein complex 2 subunit beta 1)
- BSG (basigin (Ok blood group))
- ADD3 (adducin 3)
- ALOX5 (arachidonate 5-lipoxygenase)
- MAN1A1 (mannosidase alpha class 1A member 1)
- ASPN (asporin)
- CDC42 (cell division cycle 42)
- EGR1 (early growth response 1)
- RIDA (reactive intermediate imine deaminase A)
- CD59 (CD59 molecule (CD59 blood group))
- LTBP1 (latent transforming growth factor beta binding protein 1)
- H2BC5 (H2B clustered histone 5)
- ATF3 (activating transcription factor 3)
- ADA2 (adenosine deaminase 2)
- GUK1 (guanylate kinase 1)
- ANGPTL2 (angiopoietin like 2)
- YWHAE (tyrosine 3-monooxygenase/tryptophan 5-monooxygenase activation protein epsilon)
- EIF2S3 (eukaryotic translation initiation factor 2 subunit gamma)
- CEP15 (centrosomal protein 15)
- GJA1 (gap junction protein alpha 1)
- TPD52 (tumor protein D52)
- SERPINA1 (serpin family A member 1)
- THBS2 (thrombospondin 2)
- CD99 (CD99 molecule (Xg blood group))
- ORM1 (orosomucoid 1)
- PSENEN (presenilin enhancer, gamma-secretase subunit)
- CPE (carboxypeptidase E)

Decreased expression (228):
ABCF3, ABLIM1, ACBD3, ADGRG2, ADNP, ADO, AFF1, AHCTF1, AKR1B10, ALDH1A1, AMD1, ARID4B, ARL6IP1, ASXL2, ATMIN, AURKA, BAG3, BAG5, BAMBI, BASP1, BCL6, BLCAP, BLM, BRPF1, CANT1,
CCNA2, CCNF, CDC25A, CDC42EP4, CDC5L, CDCA4, CDK7, CDKN1A, CDR2, CEBPA, CEBPB, CEBPZ, CEP76, CHD1, CHERP, CHORDC1, CHSY1, CKAP2, CLP1, COIL, DBF4, DDX28, DKK1, DNAJA1, DNAJB1,
DNTTIP2, DYRK1A, EED, EIF2AK3, EIF4B, ELL2, ENC1, F2RL1, FASTKD5, FEM1B, FOSL1, FOXJ3, FOXO1, FOXO3, FRAT2, GABPB1, GEMIN4, GPATCH8, GRWD1, GSPT2, GTF2B, H2AX, HERPUD1, HIC2, HMGCR,
HMGCS1, HMOX1, HOMER1, HOPX, HSPA1A, HSPA2, HSPA8, HSPH1, IGHM, IGKC, IGKV1-5, IGL, IGLV2-23, IMP3, INTS5, IPO7, IRS2, ISG20L2, JADE1, JMJD6, JPT1, KAT6A, KDM2A, KDM3A, KDM5B,
KEAP1, KIAA0232, KIF2A, KIF2C, KPNA2, LTN1, MAFF, MAK16, MAP3K4, MAPK6, MARCKS, MARCKSL1, MBNL2, MED13, MED17, MFAP1, MIS12, MRFAP1L1, MSH6, MTF2, MYC, NCK1, NEDD9, NET1, NFE2L2,
NFIL3, NGDN, NKX3-1, NOL11, NPY, NRBF2, NRIP1, NUP50, NUP62, NUP98, NXT1, PALB2, PDS5B, PHF20, PIK3R4, PLAGL2, PLIN2, PLK1, PLK2, PLK4, POLR1D, POU2AF1, PPFIBP2, PPM1B, PPM1D,
PPP1R12A, PPRC1, PRP4K, PRPF4, PTRH2, RANBP2, RANBP6, RAPGEF2, RBM12, RBM15, RESF1, REST, RIOK2, RIOX1, RLF, RNF19B, RNF6, RNMT, RPP38, S100P, SACS, SCAF8, SEC24A, SEC24B, SESN1,
SETD2, SETD5, SIAH2, SIRT1, SLC19A2, SLC25A44, SLC5A3, SLC61A1, SLC7A1, SLPI, SMG8, SRC, STIL, STK17A, SUCO, SUV39H1, TACC2, TAF5, TASOR2, TBC1D4, TBP, TCN1, TEFM, TFAM, TFB2M,
TGFBR2, THUMPD1, TIMM9, TMEM11, TNPO1, TOMM70, TSC22D2, TSKU, TSPYL5, TTK, TXLNA, UAP1, UMPS, UTP3, WAC, WAPL, WDR82, WEE1, WIPF2, XBP1, YTHDF1, YTHDF2, YTHDF3, ZBTB11, ZDHHC7,
ZMYM2, ZNF146, ZNF263
